# PDK1

Organism: Homo sapiens
Source: Harmonizome dataset LINCS L1000 CMAP CRISPR Knockout Consensus Signatures
Set type: gene perturbation
Association: gene-gene associations by differential expression of gene A following perturbation of gene B
Measurement: gene expression by L1000 assay

pyruvate dehydrogenase kinase, isozyme 1. Pyruvate dehydrogenase (PDH) is a mitochondrial multienzyme complex that catalyzes the oxidative decarboxylation of pyruvate and is one of the major enzymes responsible for the regulation of homeostasis of carbohydrate fuels in mammals. The enzymatic activity is regulated by a phosphorylation/dephosphorylation cycle. Phosphorylation of PDH by a specific pyruvate dehydrogenase kinase (PDK) results in inactivation. Multiple alternatively spliced transcript variants have been found for this gene. [provided by RefSeq, Jun 2013] (NCBI Entrez Gene Database, 5163)

Increased expression (250):
LSM5 LYZ TMT1A HOPX MGP SERPINA1 CSRP1 KIF20A CD58 HPRT1 JCHAIN TM4SF1 SFRP1 TFPI TGM2 NES GSTM3 TSPAN13 LEF1 IGFBP2 C4BPA CRYBG1 NUP43 MANSC1 MAOB
IMPA2 NIBAN1 CFI SLC37A4 SUV39H1 ALDH1A1 APOB GATM ADAT1 BCHE WFS1 HSD11B1 ACSM3 NME4 TBL1X LAMP5 ACAT2 APOBEC3B MGLL TMEM106C MATN2 NMU HHEX LGALS1 MCAM
TMEM158 TM9SF3 CHMP6 AMD1 SLC2A4RG PDGFC SORD IGFBP5 CADPS2 CENPU SMTN FGFR3 TMX4 TFR2 SPARCL1 YWHAB DCXR CTNNAL1 MSX1 TNC HBZ SERPINB1 PRF1 SRGN ZFP36L1
SFTPA2 HSD17B11 CST3 CTSW THYN1 MDK NUSAP1 PSPH DIRAS3 APOA1 TGFB1I1 MAOA CD302 SNX10 NRGN TFF3 ITGA5 APOC2 CASP4 FGG ARHGDIB LGALS13 COL18A1 SH3BGRL CCNB2
PLK1 EMP3 OGFOD3 TMOD1 APOM DHRS11 PSME1 TSPAN5 YTHDF1 FRG1 RNPS1 CXCL14 PIR LMO2 HMGB2 C7 NPY1R SERPIND1 GUSB APOA2 ILK TYROBP EPS8 ITGA7 SNAP23
PITX1 TBX2 GSTT1 FOXF1 CMPK1 CDK19 CFH OPN3 CNDP2 WFDC1 A2M TMSB15A AGR2 G6PD AHSG SF3A2 PLN LSM2 CHI3L1 PRKCB CPM TTI1 CD48 ACSL5 KCNMB1
RDH11 PDLIM4 SERPINE2 CASP8 DEFA6 FGF13 PTCH1 COMMD8 STK17A GYG1 NKG7 SEC61G DPM3 RTN1 ATP6V0E2 SPCS3 CBX5 PSMA2 HDAC1 PSTPIP2 SFTPB SORL1 ATP5MC2 ALAS2 REG3A
LDOC1 TIMELESS SORBS1 ANO1 EMILIN1 CBR4 BLVRB PLBD1 GPD1L KANK2 ORM1 MYH11 MMP9 PROM1 ARG2 SKIC8 TTR MMP1 METAP1 IFT25 PRIM1 LPIN2 CIT ECI2 ADGRG6
CHST7 PLAAT4 GCA ERAP2 CERK CYTL1 MPG UGT2B28 RSL24D1 ECI1 MAGEF1 AFP PIGB DIO2 PCCB PPA2 GTSE1 SPRY1 PPP1R12A ZNF512B CNN1 CLU AGA TCEAL1 TFF1
ELK3 NELFCD CDC42 KLRB1 APOD HLA-DPA1 GNG12 DEFA5 CANT1 FLOT2 SERPINA6 ANKMY2 ALCAM CSGALNACT1 MRPL40 AP2S1 CDC42EP4 CYP2C9 HAUS4 PKIG PHC2 GYPC SCAND1 SDC2 RAMP1

Decreased expression (250):
HSPA1A, DSP, IRS2, MFAP5, NR4A2, SIK1, AKR1C2, CCNB1, COL11A1, CXCL13, ASS1, YBX3, ZNF331, CEMIP, SNAI2, PTPRK, INHBA, CALB1, GAS1, ASCL1, RPS4Y1, PIEZO2, CLIC5, CEL, SLC39A14,
CD9, ESRP1, TNFAIP2, IFI27, TIMP3, C3, ZNF395, PERP, MXRA5, BHLHE41, BEX4, BMP2, EXOC5, CCN2, HSPH1, GNA13, FBN1, FABP5, PSAP, NEBL, CXCL1, DNAJB6, AKR1C1, CHGB, RETREG1,
SAMD4A, FABP4, HSPA2, FRS2, ATF3, PARD3, COMP, CXCL3, WSB1, EPB41L3, ADD3, DNAJB9, ARID5B, ANOS1, POPDC3, CCN3, PRNP, KLF4, KRT19, DSG2, SNAPC1, IFIT1, DKK2, PPIF, PPP2CB,
S100P, THBS2, SUPV3L1, OPTN, SGCE, JAG1, IL6, RET, ZBED2, ZNF195, ARMCX1, AKR1B1, NBPF10, CRABP2, MYO1B, KRT7, ARHGEF10, SLC2A5, TMEFF1, ACKR3, PTGIS, DNAJA1, RGCC, KLF6, PPP1R15A,
POU4F1, KLF5, CHD7, NR4A3, CCL20, SLC18A1, KRT14, DCN, TRIM36, DNAJB1, NVL, MARCKS, MN1, RYBP, CXCL8, LOX, EIF6, NEFH, RTN2, SPIN1, CTSK, CYP1B1, ZNF91, HSPE1, UBR5,
ANGPT1, LRRC15, CTNND1, USP34, HBEGF, SERPINB2, MYBPC1, UBE3C, GADD45A, AZIN1, ELL2, CDC16, SLC16A1, PBX3, EIF2AK3, TOX, HDGFL3, LGALS3BP, RECK, KCTD12, SIRPA, NAMPT, ASAP2, PSG5, MIR22HG,
GAS6, KBTBD11, KIDINS220, SEMA3C, ABHD17B, ADAM10, FHOD3, PTHLH, TNFRSF10B, MME, TJP2, EMC2, PTP4A1, ZNF281, EIF5, INA, EMP1, ETS1, E2F5, POSTN, GATA6, PTGES, CHAC1, GAB2, ADAMTS5,
INAVA, WASL, RAB11FIP1, OSBPL1A, EGR1, AHSA1, FRMD4B, HSPA6, FBXO21, INTS6, RUNX1, LIF, ROBO1, MAP1LC3B, STIP1, CGGBP1, HACD3, FOXC1, CCL14, VGLL3, FZD3, KLHL24, EFHD1, KLK10, FUT8,
IL1A, SAV1, ATP6V1C1, SNX7, TRIM29, EPYC, SNHG14, MYH10, FNDC3B, SCARB2, TCEAL9, SRSF1, TNNC1, TMEM260, SOS1, PTPRM, TGFBR1, MVP, AHNAK2, MAP7, ZNF423, UBAP2, SULF1, IGF1, SEMA6A,
TFRC, SLIT1, RNF19A, TRAPPC8, OLFML2A, DDIT3, GPRC5A, TEX10, CHST15, FA2H, ANTXR1, SPOCK2, ADCY2, TAC1, PER2, ACTA1, FTH1, P4HA2, CFAP20, MBL2, GNAI1, MAP4K5, LIG4, ZFAND5, NEAT1

Link: https://ncbi.nlm.nih.gov/gene/5163
